Set: harmine
Species: Homo sapiens
Database: Harmonizome dataset LINCS L1000 CMAP Chemical Perturbation Consensus Signatures
Description: A harmala alkaloid in which the harman skeleton is methoxy-substituted at C-7. (Chemical Entities of Biological Interest Ontology, CHEBI_28121)
Set type: small molecule perturbation
Association: gene-small molecule associations by differential expression of gene following small molecule perturbation
Measurement: gene expression by L1000 assay

Decreased expression (1):
HMOX1
